# SIB-1553A

Organism: Homo sapiens
Source: Enrichr library LINCS L1000 Chem Pert Consensus Sigs
Set type: genes differentially expressed after treatment with a drug or compound
Resource: https://maayanlab.cloud/sigcom-lincs/#/Download

Up-regulated or higher (246):
ABCC1 ABCC3 ABLIM1 ACLY ADGRE5 AKR1B1 ALDH4A1 ALDH8A1 ALOX5 ANXA1 AOC1 APOC1 AQP1 ARHGAP32 ARPP19 ATP6V0E2 AXL B4GALT5 BCR BEX3 BID C1QA C1QB C3 CA2
CALB1 CAMK2N1 CCN3 CCNB1 CD163 CD52 CD9 CDH5 CDKN2C CEACAM8 CEMIP CFD CHRM3 CIAO3 CLDN10 CLEC1A CLIC5 COCH COG5 COL2A1 COLEC12 COMT COPS6 CRISP3 CST1
CTNND1 CTSZ CUX1 CXCL10 CXCL11 CXCL12 CXCL14 CXCL9 CYB5R2 CYC1 CYP1B1 CYP4A11 DENND3 DHRS3 DLD DMXL2 DNAJA3 DNAJC7 DOCK4 DOK5 DSE DST EIF1AY EIF5A ENG
EPB41L1 EPCAM EPHB4 ERBB2 ERG FABP5 FABP7 FAR2 FBLN5 FBN2 FOXG1 FXYD3 FXYD5 G3BP1 GABRP GAL GCC2 GDF15 GIMAP6 GNAS GPC4 GPI GREM1 GSTP1 GUCY1A1
HBB HCFC1R1 HEATR1 HEBP2 HMGA1 HOXB7 ID1 IDH2 IDO1 IKZF1 IRS2 ITGAE ITGAM JUP KCNK1 KCNN4 KDELR3 KDM5D KRT13 KRT18 KRT19 KRT7 LAMA4 LAMB1 LAP3
LAPTM5 LDB3 LDHB LOX LY6E MACF1 MANSC1 MCF2L MDK MET MGLL MMADHC MMP7 MN1 MOXD1 MRPL15 MRPL40 MSR1 MTCL1 MXRA7 MYBPC1 MYH2 MYL6B MYO5C NDUFS1
NEBL NKX3-1 NME4 NMU NNMT NOP2 NPAS2 NPDC1 NPIPB3 NPY1R NQO1 NTRK2 PAK6 PCBP2 PDE4A PDZD2 PENK PEX11A PFKM PIEZO1 PIK3R1 PITX1 PKD2 PLCB1 PLIN2
PLPP2 PLXNB2 PMEPA1 POLR2I PPP1R16B PRAME PRKAR2B PRKCA PRKCB PRKDC PRSS21 PTGIS PTPRO PUF60 PUS7 RAB13 RBM34 RGS10 RNF130 RPS4Y1 RPS6KA2 RUBCNL S100A8 SAMSN1 SCRG1
SEC14L1 SEMA5A SIRPA SLC12A2 SLC2A4RG SLC2A5 SLC39A8 SLC7A5 SLCO1B3 SLCO4A1 SMAGP SOD2 SPOCK1 SYNPO TARBP1 TARP TEAD4 TFPI TGFB1 TGM2 THEM6 TIMM9 TMEM158 TNFRSF11B TNFRSF1A
TNFSF4 TNNC1 TPBG TPD52L1 TPM2 TPM4 TRAF5 TRIP13 TRIP6 TRPS1 TSPYL5 UBE2M UBR4 UQCRFS1 VAMP5 VCAM1 VPS37B VSIG4 WTAP ZNF586 ZYX

Down-regulated or lower (243):
ADRA2A, PRKCD, SPINK1, GPC3, BRD2, PPP2CB, SGK1, RASSF7, UEVLD, PTGS2, NAV2, TESK1, HIPK3, NHERF1, TMSB15A, GADD45G, EIF4A3, E2F2, CALCA, BDH2, IL6R, SNAPC1, WBP1L, GDI2, SLC2A3,
COL3A1, ARFIP1, PCNA, DAD1, HMGB2, CBX1, MSMO1, RAB38, NCAM1, LMO4, FASTKD5, STAP1, SMC1A, PPP2R5E, RUFY3, GNG12, ENAH, KLF4, SERPINB7, CTBP2, TFF3, SPON1, PLA2G2A, SELENOP, SOWAHC,
IL1RN, KMT5B, MAGED2, HIP1, EZR, SERPINF1, ZNF721, SPARCL1, VPS35, ABAT, ARHGAP1, RBM47, DIPK1A, RBBP8, SERPINB3, TOX3, KIF5C, CFAP20, PMEL, ATP7A, COQ8A, RESF1, RBPJ, SCPEP1, SLC39A6,
USP47, STX11, ACYP1, STAG2, EIF1AX, TBC1D9, DSC1, WIPI1, SETBP1, PPP1R15A, RDH11, PELI1, LGR4, BCL6, TMEM41B, HNRNPA2B1, TMED5, ETV1, NOTCH2NLA, TYRP1, RGS2, CD1E, ASCL1, FOSB, IDI1,
ATP6AP2, SGPP1, DCPH1, ABI1, FST, RARRES2, UST, UVRAG, RPS6KA5, CKS2, DDX5, SDC2, NEDD4L, MICAL2, DHRS2, LAMTOR3, NFKB2, PTTG1IP, ARHGEF40, UBE2D1, HSPH1, CDSN, CMTM6, TAGLN, PAX8,
PRG2, NEU1, CHGA, PIP, TDG, GSTT1, TTR, ANXA5, CSRP1, G0S2, MAOA, MED1, MEOX1, TMEM45A, TNC, CTR9, IPO7, NR4A2, KIF5B, CLDN1, NAP1L3, DEGS1, CD36, KCTD12, TPD52,
CAPN2, APOA2, HSD17B4, YME1L1, MAGEH1, BBX, APOA1, SERPINB2, RAD23B, CCNG2, AFP, CILP, FCER1A, CXADR, IL11, HAL, IGF1, MYL6, ELL2, PRKAR1A, CITED2, GTPBP8, TMEM100, CEBPA, ID4,
IFT57, BBIP1, TOP1, GGCT, TLR4, SCARB2, DAAM1, SREK1IP1, TOB1, PRNP, BTG2, COMP, BCHE, RNH1, UGDH, MXI1, TGFBR2, WDR7, CRK, GK, CD1C, ST6GALNAC2, FRY, SFRP4, NFKBIB,
SPTSSA, ORM1, GEM, GLA, PAK1, NOD2, LIMA1, GASK1B, HMGN1, SCGB2A2, MBD1, COL5A2, GAS1, KDM6A, HMGCS1, NSUN6, CALD1, PUDP, NR4A1, ACKR3, VCAN, PDCD4, GOLM1, FAM117A, HSPA6,
RAP2A, SFTPC, CETN3, HSPD1, ZCCHC24, ADAM28, DACT1, WLS, MMP10, MAFB, CHMP5, GOLIM4, RBPMS, REC8, ACSL4, NUP85, IGFBP4, CES1
